# LKB1 SSP25 knockdown GSE59855

Organism: Homo sapiens
Source: Enrichr library RNA-Seq Disease Gene and Drug Signatures from GEO
Set type: genes differentially expressed between conditions of a GEO RNA-seq study
Resource: http://www.ncbi.nlm.nih.gov/geo/

Up-regulated or higher (497):
ACLY ACSL4 ACTN1 ACTR2 ADAM10 ADAM9 ADAMTS1 ADAMTS12 ADAR ADIPOR1 ADIPOR2 AHNAK AHNAK2 AIDA AKAP12 ALCAM ALDH9A1 ALDOA ALYREF AMOTL2 AMPD2 ANKRD52 ANLN ANTXR1 APCDD1L
API5 APP ARF3 ARHGAP29 ARL6IP1 ARPC5 ASAP1 ASH1L ASPM ATP13A3 ATP1A1 ATP1B1 ATP2A2 ATP2B4 ATP2C1 ATP5F1B ATRX AXL B2M BASP1 BEX1 BIRC6 BLTP2 BPTF BZW1
C1QBP CALD1 CALM2 CALR CAND1 CANX CAPNS1 CASC3 CAV1 CAVIN1 CBX5 CCDC80 CCDC9B CCND1 CCT8 CD109 CD24 CD44 CD63 CDC50A CDH2 CEMIP2 CERS2 CFL1 CHD3
CHPF CLIC4 CLMP CLSTN1 CLTC COL12A1 COL1A1 COL4A2 COL4A5 COL5A1 COL6A1 COL7A1 CORO1C COTL1 CPA4 CREB3L2 CS CSDE1 CSE1L CTDNEP1 CTNNB1 CTNND1 CUL4B CYCS DAG1
DAP DAP3 DCBLD2 DDOST DDX3X DDX5 DHCR24 DHX40 DHX9 DIP2B DNM1 DNMT1 DOCK10 DOCK5 DST DYNC1H1 DYRK2 ECE1 EEF1D EEF1G EEF2 EEIG2 EGFR EID1 EIF2S3
EIF3F EIF4A3 EIF4EBP2 EIF4G1 EIF4G2 EIF5A EIF5B ELOVL6 ENAH ENG EPHB2 ERGIC1 FAM107B FAM120A FAM3C FASN FAT1 FBN1 FKBP14 FKBP1A FKBP4 FLG FLNA FLNB FLNC
FNDC3A FOXO3 FSCN1 FSTL1 FTSJ1 G6PD GALNT7 GANAB GDI2 GLG1 GLO1 GNAS GNB1 GNG12 GOLGA4 GOPC GPRC5A GREM1 GSTP1 HACD2 HACD3 HDAC1 HDLBP HEG1 HIF1A
HIPK1 HIPK2 HIPK3 HMGA2 HMGCR HMGN2 HNRNPA2B1 HNRNPD HNRNPH1 HNRNPK HNRNPUL1 HNRNPUL2 HSP90AA1 HSP90AB1 HSP90B1 HSPA1A HSPA1B HSPA5 HSPD1 HSPE1 HSPG2 HSPH1 HUWE1 HYOU1 ICMT
IDS IGF2R IGFBP4 IGFN1 IL6ST IL7R ILF3 IPO7 IQGAP1 IRAK1 ITGA5 ITGA6 ITGB1 ITGB8 ITPR3 KDM1A KIF11 KMT2A KMT2D KPNA1 KPNB1 KRT18 KRT7 KRT8 KRT80
KRT81 LAMB1 LAMC1 LAMP2 LAMTOR1 LAPTM4A LAPTM4B LBR LDHA LDHB LGALS3BP LIMCH1 LMNB2 LOX LSM14A LUZP1 MACF1 MAGED1 MAPRE1 MAVS MBOAT7 MCAM MCFD2 MDN1 MET
MICAL2 MKI67 MLEC MLF2 MMP14 MOGS MPRIP MSMO1 MT-ATP6 MT-CO1 MT-CO2 MT-CO3 MT-CYB MT-ND1 MT-ND2 MT-ND3 MT-ND4 MT-ND4L MT-ND5 MT-ND6 MT2A MTATP6P1 MTCL2 MTHFD2 MTPN
MTRNR2L12 MTRNR2L8 MXRA7 MYH9 MYL12A MYL6 NACA NACC1 NCKAP1 NCOR2 NDC1 NF1 NID1 NME2 NOTCH2 NR2F2 NRDC NRP1 NT5DC2 NUCKS1 NUCLEOLIN NUP155 NUP188 OGT P4HA1
P4HB PABPC1 PANK3 PAPOLA PCDHGC3 PDE1C PDIA3 PDIA4 PEA15 PEG10 PFN1 PGAM1 PGK1 PGRMC2 PKM PLEC PLOD1 PLOD3 PLXNB2 PMEPA1 POLR1A POLR2A PPIA PPIB PPP1CC
PPP1R14B PPP2R1B PRC1 PRKAR1A PRKDC PRNP PRPF8 PRRC2A PRRC2B PRRC2C PRSS23 PTAR1 PTBP3 PTP4A1 PTPN14 PTPRF PURB PXN PYGB QKI QSOX1 RACK1 RAD23B RANBP2 RBPJ
RC3H2 RDX RFLNB RHOBTB3 RNF145 RNF213 RNPS1 RPL11 RPL12 RPL22 RPL27 RPL27A RPL30 RPL32 RPL35 RPL35A RPL36A RPL37A RPL38 RPL39 RPL41 RPL6 RPL7 RPL7A RPL8
RPLP0 RPLP1 RPN1 RPN2 RPS10 RPS11 RPS12 RPS15A RPS17 RPS18 RPS19 RPS2 RPS24 RPS27A RPS3 RPS3A RPS4X RPS7 RPSA RRBP1 SBNO1 SCARB1 SCD SEC61A1 SEC63
SELENOI SERINC2 SERPINE2 SET SETD7 SF3B3 SFPQ SHC1 SHISA5 SLC16A1 SLC16A3 SLC1A5 SLC25A5 SLC25A6 SLC2A1 SLC38A1 SLC38A2 SLC39A7 SLC41A1 SLC4A2 SLC4A7 SLC7A5 SMG1 SON SPARC
SPEN SPTBN1 SQLE SRRM2 SS18 SSR2 SSRP1 STAG2 STEAP3 STT3A STT3B SUPT16H SURF4 TANC2 TAOK1 TASOR2 TEAD1 TENM3 TFRC TGFB2 TGFBI TGM2 TGOLN2 THBS1 TIMP2
TLN1 TM9SF3 TMED2 TMEM167A TMEM181 TNC TNFRSF21 TNRC6A TOMM20 TPI1 TPM1 TPM2 TRAM2 TRRAP TSPAN14 TSR1 TTYH3 TUBA1A TUBA1B TUBA1C TUBB TXNDC5 TXNIP UBA1 UBAP2L
UBE2V1 UBR4 UGP2 UGT1A10 UHMK1 USP22 USP9X UTP20 VCAN VOPP1 WNK1 XPO1 YBX1 YES1 YWHAB YWHAH YWHAQ ZBTB38 ZDHHC20 ZFR ZMIZ1 ZYX

Down-regulated or lower (496):
SLC71A2, C8orf33, AKR1B10, YARS1, NFKB2, LMNA, VDAC3, RAPGEF2, PSAP, AIFM2, DNAJC8, PIR, CASP3, ACTB, EDC3, MAF1, LRRC59, OTUD4, VAMP7, MELK, TRUB2, RPL21, BACH1, SNX9, EIF4H,
UBE4A, TTL, PSMD10, HEBP1, VCL, GOLM1, JPT2, PNRC2, SEC23IP, CEP55, CRIM1, RTN3, TPM3, TACC3, G3BP2, SRXN1, FBXO45, KTN1, PPP2CA, EIF3B, PRKAR2A, HNRNPC, RANGAP1, CLIP4, CLDN12,
ABHD4, SPRYD3, PABPN1, PLK2, BANF1, CCPG1, DDX56, RACGAP1, ADAM17, ILF2, AJUBA, EIF3D, SERPINB2, MYOF, LARP4, BIRC3, PTMA, PTGR1, F2RL2, SNX8, MGAT4B, CYP4F11, GPX4, CTSD, DUSP3,
STIP1, TYRO3, EIF3CL, GAPDH, DONSON, SEC14L1, C1S, LASP1, TOMM70, DPYSL3, RPL13A, FXR2, RBM39, MAP7D1, OSGIN1, DSG2, WBP1L, ATP5F1C, FJX1, ANXA7, MAP4K4, RBM42, DNAJC2, PI4K2A, CDCA8,
BLCAP, SLCO2B1, RARS1, PSMD11, LIMK1, RAB8A, KIF23, SSB, ZMYM4, ARPC1A, PSMA4, AKR1C2, ASPH, HDGF, RNF40, PALLD, EIF4B, HMMR, PSMC2, SGPL1, AURKA, STX3, CD47, TNFAIP2, TP53I3,
RFWD3, CLDN11, SRP68, UBC, WBP2, RBMS1, RAD21, TMEM14C, CDC20, PSMD4, TNFRSF12A, PAFAH1B1, TPX2, SH3BP4, SLC17A5, COPA, MINK1, HK1, PSMA7, EIF1, IKBKG, PTTG1IP, USP40, AKR1B1, NUMA1,
GLS, KIF21A, CTSL, VDAC1, NQO1, NBR1, SUN2, CAST, HSF1, DKC1, PSMB2, E2F4, PIP5K1A, PSIP1, HYCC1, RPL9P8, NUS1, SART3, LGALS1, SLC3A2, SERP1, AURKB, VPS26A, KIFC3, CFL2,
TKT, AKR1C3, CDK5RAP2, PSMD2, SMC1A, NFE2L3, PUF60, PGD, ANXA11, AKR1C1, TRIP6, TMBIM1, LAMB3, RAB7A, AKIRIN1, SERPINE1, TMSB10, CYP1B1, RHOA, GPX1, CTBP1, METAP2, KMT5A, GXYLT1, MTRR,
ARHGDIA, EHD4, SF3A3, DDX21, GSR, ERRFI1, SLC25A24, UTP6, VAPA, PKN1, ZFAND5, EZR, GNPDA1, DLD, STMN1, RRAGC, RALBP1, RCC2, CLIP1, DCTN2, EPS8, EPB41, S100A10, FERMT2, ACOT13,
DDX23, FLII, SMIM14, PAK2, NRAS, HNRNPA3, CKS2, VAT1, SP100, FTH1, CAPRIN1, PTPRJ, TGFBR2, NRG1, SH3KBP1, BUB1B, DNAJC3, MRPL33, DEPDC1, ATP1B3, CDV3, EEIG1, SLC12A8, PSMA3, SNX1,
TNPO1, FBXO30, SAE1, RAI14, RCN1, PARP1, NPM1, MYL12B, PPP1R15A, BAZ2A, UBE2H, JPT1, CDK6, SCARB2, ANXA1, COPS3, ALDH3A2, TPT1, HNRNPM, SCCPDH, CC2D1B, PRPF6, ADD1, KIF5B, NFE2L2,
NSD2, RNH1, CMSS1, MGAT5, TRIM16L, MIDN, TUSC3, ADRM1, SERBP1, GRSF1, JOSD1, ATG5, HSPA9, VEZT, ANO6, ELK3, G3BP1, CCT6A, COX7A2L, GADD45A, NIPA2, EIF2AK1, ZC3H15, RAP1B, EIF3C,
IFI16, PPME1, RAN, OPTN, CDC27, CLDN1, TMBIM6, SMAD3, KLF6, LMNB1, NIBAN2, U2SURP, ESYT2, TFE3, FTL, EWSR1, FBH1, ENO1, HDAC7, UBE2R2, GARS1, PARD3, UCHL1, YWHAZ, COPB2,
PLAAT3, VIM, DNTTIP2, ATL3, PCYT1A, TNS3, ATAD3A, IFRD1, UACA, SF3B2, CLUH, PCBP1, MAPK6, RAB10, NAP1L4, GLRX3, SPART, EHD1, HLA-B, MAP2K1, HLA-C, PSMA6, AP2M1, GPR176, UPP1,
KANSL3, ABL1, CCNB1, PSMB1, VASP, SRGN, RHEB, AGPAT3, CD2AP, KIF3B, HKDC1, UNKL, PGRMC1, KCTD9, KPNA4, GPAT3, RPL7L1, IARS2, CCNB2, MCL1, PLCB4, TXNRD1, NECAP2, CCT3, RAB5IF,
RPA1, RAB31, CUL2, HGS, SQSTM1, FAM50A, RSL1D1, SRSF3, KEAP1, CCDC50, GGCT, TNIP1, SPDL1, PSMD3, PSMB7, EIF5, SEMA7A, GOLM2, SPHK1, ATF4, TLK1, PDAP1, SRPRB, TAX1BP1, CCN2,
CTTN, IGF2BP3, EPDR1, ST13, DDAH1, REPS1, IL1RAP, HNRNPF, HNRNPH2, TTC4, OSBPL9, BTN3A2, ANKRD1, NELFE, CTNNA1, RBM28, MYCBP, UBA6, SYAP1, EIF4A1, UBB, NEK6, DEK, RFFL, SNAP23,
SNRPB, ANXA2, MAP2, H3-3B, MED8, RPL10, VCP, NRCAM, TALDO1, GLA, GTF2H1, TRIM44, KYNU, ARF4, PTP4A2, HJURP, CTSB, CSF1, SDC4, TRIM16, CEP170, UCHL5, VPS35, DKK1, SMG5,
CCN1, LEPROT, PSMD14, STK11, NONO, ACTN4, PTPRK, DNAJA1, HSPA8, TPD52L2, RNF10, PTBP1, GMNN, PDCD6IP, TMSB4X, STARD7, VAPB, PSME2, GLP2R, VTI1B, PHC2, PRDX1, ACTG1, CDK4, PSMC5,
CLTA, NCOA4, MSANTD3, TMOD3, COL4A1, TMCO1, GAPVD1, GRB2, TRIM37, ATP6V1D, CDC42, POLA2, STRN4, DYNC1I2, GBE1, AP2B1, NEIL3, CNDP2, ID3, MCMBP, FYTTD1

Study: GSE59855
